Gene set: ASRGL1
Species: Homo sapiens
Database: Harmonizome dataset CM4AI KOLF21J CRISPRi Gene Perturbation Atlas
Description: asparaginase like 1.  (NCBI Entrez Gene Database, 80150)
Set type: gene perturbation
Association: gene-gene perturbation associations by differential expression of gene A following perturbation of gene B
Measurement: gene expression by RNA-seq

Increased expression (213):
CSRP3, GLUD2, GFRA3, PKP1, TMEM151A, TOMM20L, XCL1, MFAP4, TAL2, PECAM1, TSGA13, PRELP, CD14, NR1H4, FGD2, AKAP14, MS4A4E, MPEG1, NPPC, KNG1, ENTHD1, OR4F17, SPRR1B, ABCG4, C9orf152,
AIRE, RASD1, OVCH1, CSNK2A3, NWD1, TLDC2, FGF9, CCDC87, HIGD1C, BMP5, BMP3, PRDM12, MS4A15, GLRA3, CRX, OCSTAMP, TCP11, FOXJ1, TBATA, U2SURP, CORO6, RBP4, HLF, OR9H1, GOLGA6L7,
CES4A, HAO2, OR6N1, ZNF726, AVPR1B, PNLIPRP1, RHCG, BDKRB2, MYOCOS, CCN6, ERFE, SPMIP11, SPMIP10, CIMIP7, CSP2, ARB2A, CFAP97D2, H4C14, H3-7, CFAP276, FCMR, PARVG, CLEC6A, ERVFRD-1, OAS3,
RAB41, ACTL8, LIPK, ATP13A4, DNMT3L, SLC22A14, GJA4, TSGA10IP, MAG, OLAH, RNF183, COX8C, LRRC72, S100G, TBX3, BHLHA9, OVOL3, IL5, CALCA, GPR75, WFDC11, APOD, ADAM2, TMED6, C2CD4A,
CRHR1, COX7B2, ALOXE3, RUMY3, VWA3B, RGCC, GOLGA6B, IL21R, AQP6, PCDHGB2, TFAP2A, RSAD2, TTLL10, OXGR1, OR56A4, CSTA, UBQLNL, DQX1, SLC22A24, ALS2CL, PYGO1, DLX2, LHX2, CD28, MOS,
LDLRAD2, KCNA2, CCNA1, FCER1G, SIGLEC15, FCRL4, C7orf33, C8orf89, CATIP, FBXO40, RELN, SIRPG, BEAN1, CTXN3, ANKRD55, SCNN1B, VMO1, MAPK11, KMO, TEX38, PSMA8, C4BPA, IL10RA, CD86, ABCA10,
APOL3, MMP3, SLITRK1, EPX, FUT5, TGM4, SLX1A, NCR3LG1, GBA3, CPO, CHRFAM7A, ICAM4, GPR50, C5orf46, DMBT1, CDCP2, TAS2R43, PPP1R3G, APOA1, PLGLB2, NDUFAF2, FBXL17, RFXANK, TIAL1, TMEM214,
FANCF, SPATA16, GPR162, LGALS9, HSD17B4, CLUL1, MRO, TRIP12, H4C6, BLACAT1, SPDL1, ACSM6, CACNB3, HAUS6, APBA2, KBTBD2, SPRY3, ATG4C, NPBWR1, GCKR, RAD21, ZNF264, NSL1, ATP8A1, ABTB2,
CST3, CSDE1, HNRNPU, ABL2, KMT2A, MTG1, SIAE, HYCC1, DDR2, RNF175, USO1, GPD2, DYDC2

Decreased expression (88):
CXCR2, PPP1R14C, TMEM139, CLCNKB, OVGP1, DNAJC5G, POPDC1, APLN, RAPSN, SNPH, ZNHIT2, CASS4, POTEI, METTL18, DCDC2B, PLN, UNC5A, ESPNL, ACTA2, MINAR1, ACTL6A, TRPA1, RPH3A, SCUBE2, GJD2,
ARF3, ATP8A2, C11orf65, RAD51C, H6PD, CDC42EP5, QRICH2, MRPS6, NDUFS8, SP2, SVOPL, ARMCX4, CCDC172, TMED10, CRELD2, STAT4, THEM6, GAPDHS, RBMS3, GTPBP3, CUL4B, S100A13, BTBD10, RBM23, BCL2L12,
CBLL1, KHDRBS3, ASRGL1, TP53RK, NEIL3, AMER1, C3orf18, SEC61B, STAC3, PIAS3, ACAA2, PDE1A, SLC71A2, XK, TTPA, ATP2C1, HAUS1, GRB10, MRM1, CDC34, CCDC125, NALF2, SUMO1, SH3YL1, SUN2,
CCDC159, NIPSNAP3B, DCAF4, PKD1L2, ELOVL1, PGP, SLC25A28, SMIM24, SREK1, CEP164, TKFC, PET100, RPS27A
